Organism: Homo sapiens
Source: Enrichr library RNAseq Automatic GEO Signatures Human
Set type: genes differentially expressed between conditions of a GEO RNA-seq study

Up-regulated or higher (250):
TCEAL1, PRKAA2, VCAN, VMA21, RFK, EEA1, SLC30A6, ALG10, NUP58, UHMK1, ALG8, PREPL, PKP2, DESI2, SPCS3, SLAIN2, SERINC3, NUCKS1, CXADR, MAGT1, LCOR, FEM1B, SLC30A5, PIGM, SPECC1L-ADORA2A,
TMEM268, TFRC, UBE2G1, SSR1, LYRM7, H3-3A, STK17B, TM9SF3, LTN1, C5orf22, CYBB, SLC25A36, LACC1, CFAP206, NDUFC2-KCTD14, NEDD1, SOCS4, THAP5, SLC7A2, AHR, NDFIP2, HLTF, MOSPD1, FOXN2, LNPK,
ISCA1, C4orf33, RP11-468E2.1, S100A9, PRR11, NRG4, SAPCD1, CAAP1, FAR1, LDAH, MTMR6, SHOC2, OSBPL8, SPTY2D1, ARHGAP12, TBC1D15, ALG10B, TLCD4, RICTOR, ZNF396, LAMP2, PRKACB, NAA30, AZIN1, HSPA13,
LRRC8B, ZFYVE16, FAM78A, CRACD, TMEM33, TMEM230, RNF141, SIRAL2, SPATS2, KIRREL3, CYP1B1, IPO7, RGS9, ITGB1, THAP6, PRKCD, GPAM, NFIL3, PTP4A1, HLA-DPB1, STEAP4, ARHGAP11A, DMD, AGL, NCKAP1,
TMEM106B, SREK1IP1, MMGT1, GNB4, PIGA, CD93, ZEB2, FGF2, ATAD2, PPP6C, RFX3, SMIM14, PRR15, NEK7, BMI1, CDKL1, LPCAT2, ABCC9, TMX3, TRPM7, GCLM, CSNK1G1, VKORC1L1, SSR3, MATCAP2,
GNA13, APOOL, DSEL, HINT3, LYZ, ARHGAP5, ZNF614, NUFIP2, TNFRSF10C, LTBP2, CSF3R, ABCA9, SMAD2, WASL, DNAJB14, KRAS, RIMOC1, ZNF678, CMTM6, CHML, KIF14, SLC26A2, ALDH5A1, PTEN, TAF9B,
GDF1, CLIC4, IL6ST, KRT10, EFR3A, SUZ12, FZD3, SOCS6, TNFRSF10D, ZNG1C, LMAN1, SMNDC1, PPM1B, EXOC5, TNPO1, ATP13A3, KLLN, SLC16A7, AC090498.1, TSNAX, TMEM209, CPNE3, RP2, PTBP3, PPP2R5E,
ZFAND5, CGGBP1, MNDA, NCK1, SC5D, SFXN1, KLHL8, ANXA3, ATAD5, SLC4A7, ATP2C1, TMTC3, DARS1, EDIL3, SLC35G2, CREB1, RP11-286N22.8, IFI44L, FGL2, AMD1, SAV1, TMED7, EEIG2, CARNMT1, RP11-424C20.2,
FBXO30, GLS, USP14, CD2AP, ZBTB41, FAABTP, ATP6V1C1, NUDT21, PABPC1, AC008522.1, ZNF260, RFC3, STAG2, UBE2W, ASPH, PDIA3P1, C1D, RP5-862P8.2, BTF3L4, IL10RB, LRRC58, NEDD4, PPAN-P2RY11, LYRM2, NAA15,
PIK3C2A, BCAP29, LIN7C, ARAP2, RAB30, ZHX1, CTDSPL2, ACSL4, RP5-850E9.3, CDC50A, TRAM1, APPL1, AC112497.1, CPSF2, PPP2R3A, MAP1B, EIF1AX, IPO11, SNX13, PDE4D, GTF2A1, OSTM1, AC026348.1, POLR2M, TRUB1

Down-regulated or lower (250):
AAMDC, ABCB8, ABCF1, AC004057.1, AC009133.22, AC009950.1, ACCS, ADAM8, ADAP2, ADCK5, AGAP6, ALDH16A1, ANKHD1, ANKRD2, ANKRD34A, ANXA8L1, AP000275.65, AP000347.2, APBB3, ASAH2, ASTE1, ATAD3B, ATXN7L2, BAX, BEND3P3,
BOD1L1, BRICD5, C11orf86, C12orf76, C19orf25, C22orf23, C7orf25, CACNA2D1, CCNL2, CD6, CDH1, CDK10, CDK5RAP3, CENPP, CENPT, CEP85, CFAP44, CH17-64J14.4, CHCHD5, CHURC1-FNTB, COL16A1, COL27A1, COL3A1, COL5A2, COL7A1,
COL9A3, COMMD4, CPNE7, CROCCP3, CSPG4P10, CTC-432M15.3, CTD-2311M21.2, CUZD1, CXXC1, DBF4B, DCTN1, DDB2, DEF6, DHRS12, DNAJC17, DND1P1, DRC4, E4F1, ECM1, EMC9, EME1, EME2, ENO3, ENOSF1, ERCC1,
ESRP2, ETFB, EXOSC4, FAM156A, FAM193B, FAM219B, FBXL6, FBXL8, FHIP2B, FREM2, FUCA1, GALT, GIGYF1, GJA1, GOLGA2P5, GSTM2, GSTM4, GSTT2, GTPBP6, H3P6, HACL2, HAGHL, HARS1, HSD11B1L, IFRD2,
IKBKGP1, IL2RG, INO80E, IQGAP3, ITFG2, ITGB1P1, ITPA, KLRC1, KRT8, L3MBTL2, LCAT, LPCAT4, LRRC45, MAB21L3, MAN2C1, MAP3K12, MATCAP1, MFSD12, MPZL2, MRPL43, MRPL46, MSLN, MST1, MTG1, MTMR9LP,
MYH9, MZF1, NBPF9, NCAPH2, NDUFV1, NEIL1, NISCH, NOP2, NPHP3, NR2E3, NSUN5P1, NT5C, NUDT22, OVCA2, OXLD1, P2RX6, P2RY11, PARP3, PARP6, PCNPP1, PCSK4, PDLIM7, PEX5L, PHF1, PIH1D1,
PMF1-BGLAP, PMS2P3, POMT1, POR, PPP1R14B, PPP1R3E, PSCA, PTPN20, RAB15, RASA4B, RBM14-RBM4, RBM5, RBM6, RGS14, RHBDD3, RHPN1, RIBC2, RMND5B, RNF114, RP11-140L24.4, RP11-22B23.1, RP11-392E22.9, RP11-411B6.6, RP11-466H18.1, RP11-496H1.1,
RP11-548K23.11, RP11-551L14.4, RP11-697E2.6, RP11-949J7.8, RP11-977G19.10, RP4-635E18.9, RPL36A-HNRNPH2, RPS3AP26, RPUSD4, RRAD, S100A2, SATB1, SCAND2P, SELENBP1, SERTAD1, SFSWAP, SHFL, SLC25A29, SLC2A4RG, SLFNL1, SMAD9, SMAGP, SMG1P4, SNF8, SPAG4,
SPATA17, SPRN, SSBP4, STAC2, STAG3, STAG3L2, STAG3L5P, STPG1, STX4, SULT1A1, SULT1A2, SYT15, TAPBPL, TARBP2, TBC1D3B, TCIRG1, TLE5, TP53I13, TPCN2, TRAF4, TRAPPC14, TRIM52, TRMT44, TSSC2, TTC31,
TUBGCP6, TXNRD2, UBAP1L, UBXN11, UNC45A, UPK3BL1, VTN, WASH5P, WASH6P, WNT7A, XRCC4, ZGPAT, ZNF19, ZNF226, ZNF408, ZNF416, ZNF500, ZNF552, ZNF593, ZNF655, ZNF674, ZNF778, ZNF814, ZNG1F, ZSCAN22

Set: Generation Transcriptomes Skov3 Rhccl20-Treated GSE161799 1
Study: GSE161799
